# N6-methyladenosine-6732

Organism: Homo sapiens
Source: Harmonizome dataset CMAP Signatures of Differentially Expressed Genes for Small Molecules
Set type: small molecule perturbation
Association: gene-small molecule associations by differential expression of gene following small molecule perturbation
Measurement: gene expression by microarray

Increased expression (100):
ACTA2 ADGRE2 ADPRH AFDN AGT ALDH1B1 AP2A2 AQP3 ARK2N ATF6B B3GALT1 BMP10 BMP8B CALM1 CASP10 CD28 CD58 CHRNA2 CLEC4A COBLL1 COL14A1 COL3A1 CPSF1 CREM CRKL
CTH DOCK9 EFR3B ESR1 EZH1 FGB FMNL1 FOXO4 GDPD3 GGA3 GNAQ GRIA3 HSD17B6 IGFBP7 ING4 INPP4A ISG20 KDM5B LIN7C LIPG LRRFIP1 MAP7 MFAP3L MMP14 MRE11
MTCL2 MTHFS MTOR NEU3 NGF NOD1 NR4A2 NRF1 OAS1 PAFAH1B2 PASK PAWR PDPN PDZRN3 PRB1 PRKCE PTGES PTP4A3 RAB3D RETREG1 RHOT2 RPL35A RPS3A RUNX1 RXRB
S100P SCAND2P SEC14L5 SELENOP SETDB1 SIRAL2 SKP2 SRC STC1 TAS2R4 TBL1Y TBXA2R TFPI TGFB1 TGFBR1 THRB TIMELESS TK2 TMT1A TRIM29 TRPC1 UBE2B WNT16 ZNF224 ZNF500

Decreased expression (99):
- ATF7IP2 (activating transcription factor 7 interacting protein 2)
- GUCY1B2 (guanylate cyclase 1 soluble subunit beta 2 (pseudogene))
- SLC22A1 (solute carrier family 22 member 1)
- SULT1B1 (sulfotransferase family 1B member 1)
- STAG3L1 (STAG3 cohesin complex component like 1 (pseudogene))
- SCN1B (sodium voltage-gated channel beta subunit 1)
- MAP3K7CL (MAP3K7 C-terminal like)
- ERMAP (erythroblast membrane associated protein (Scianna blood group))
- RGS19 (regulator of G protein signaling 19)
- DRC4 (dynein regulatory complex subunit 4)
- BCAS3 (BCAS3 microtubule associated cell migration factor)
- FURIN (furin, paired basic amino acid cleaving enzyme)
- MAST3 (microtubule associated serine/threonine kinase 3)
- NEUROD4 (neuronal differentiation 4)
- PRPH (peripherin)
- TTN (titin)
- BEX1 (brain expressed X-linked 1)
- SLC3A1 (solute carrier family 3 member 1)
- SAYSD1 (SAYSVFN motif domain containing 1)
- ICOS (inducible T cell costimulator)
- HOXA7 (homeobox A7)
- DDN (dendrin)
- MICAL1 (microtubule associated monooxygenase, calponin and LIM domain containing 1)
- DCLRE1A (DNA cross-link repair 1A)
- EN1 (engrailed homeobox 1)
- CPLANE1 (ciliogenesis and planar polarity effector complex subunit 1)
- ME3 (malic enzyme 3)
- PTK6 (protein tyrosine kinase 6)
- ZNF442 (zinc finger protein 442)
- ZBTB3 (zinc finger and BTB domain containing 3)
- KIRREL1 (kirre like nephrin family adhesion molecule 1)
- C1RL (complement C1r subcomponent like)
- QSER1 (glutamine and serine rich 1)
- MON1B (MON1 vesicular trafficking associated B)
- UBQLN4 (ubiquilin 4)
- TRPC5 (transient receptor potential cation channel subfamily C member 5)
- PKD2L2 (polycystin 2 like 2, transient receptor potential cation channel)
- UBTD1 (ubiquitin domain containing 1)
- ZNF446 (zinc finger protein 446)
- HOXA4 (homeobox A4)
- RAPGEFL1 (Rap guanine nucleotide exchange factor like 1)
- LINC00597 (long independently transcribed non-coding RNA 597)
- DZANK1 (double zinc ribbon and ankyrin repeat domains 1)
- CRMP1 (collapsin response mediator protein 1)
- PACS1 (phosphofurin acidic cluster sorting protein 1)
- PCBP4 (poly(rC) binding protein 4)
- SUZ12P1 (SUZ12 pseudogene 1)
- NPIPB15 (nuclear pore complex interacting protein family member B15)
- GAB2 (GRB2 associated binding protein 2)
- MN1 (MN1 proto-oncogene, transcriptional regulator)
- HDAC11 (histone deacetylase 11)
- CCT6B (chaperonin containing TCP1 subunit 6B)
- H2AJ (H2A.J histone)
- FRS3 (fibroblast growth factor receptor substrate 3)
- IL36RN (interleukin 36 receptor antagonist)
- RAB3A (RAB3A, member RAS oncogene family)
- TFAP4 (transcription factor AP-4)
- ZNF747 (zinc finger protein 747)
- TINAGL1 (tubulointerstitial nephritis antigen like 1)
- CNTLN (centlein)
- PCDH12 (protocadherin 12)
- GALNT14 (polypeptide N-acetylgalactosaminyltransferase 14)
- LIMS2 (LIM zinc finger domain containing 2)
- KLHL36 (kelch like family member 36)
- GATA4 (GATA binding protein 4)
- CPPED1 (calcineurin like phosphoesterase domain containing 1)
- ZFHX3 (zinc finger homeobox 3)
- TMEM212 (transmembrane protein 212)
- NT5M (5',3'-nucleotidase, mitochondrial)
- POM121 (POM121 transmembrane nucleoporin)
- HESX1 (HESX homeobox 1)
- TNFSF13 (TNF superfamily member 13)
- APOC4 (apolipoprotein C4)
- ATP1A3 (ATPase Na+/K+ transporting subunit alpha 3)
- SPRYD7 (SPRY domain containing 7)
- APBB3 (amyloid beta precursor protein binding family B member 3)
- MTERF4 (mitochondrial transcription termination factor 4)
- ISYNA1 (inositol-3-phosphate synthase 1)
- IBA57 (iron-sulfur cluster assembly factor IBA57)
- HOXA6 (homeobox A6)
- PLCD1 (phospholipase C delta 1)
- LOC257152
- TRMT2A (tRNA methyltransferase 2A)
- TRPV6 (transient receptor potential cation channel subfamily V member 6)
- RHOBTB2 (Rho related BTB domain containing 2)
- TUBA4B (tubulin alpha 4b)
- TRABD (TraB domain containing)
- IL11RA (interleukin 11 receptor subunit alpha)
- CPZ (carboxypeptidase Z)
- MXD3 (MAX dimerization protein 3)
- SCIN (scinderin)
- SMARCD3 (SWI/SNF related BAF chromatin remodeling complex subunit D3)
- LINC00115 (long independently transcribed non-coding RNA 115)
- CD3D (CD3 delta subunit of T-cell receptor complex)
- NAG18
- TAGLN (transgelin)
- KCNN1 (potassium calcium-activated channel subfamily N member 1)
- LOC100287590
- MGAT4A (alpha-1,3-mannosyl-glycoprotein 4-beta-N-acetylglucosaminyltransferase A)
